Organism: Homo sapiens
Source: Harmonizome dataset DeepCoverMOA Drug Mechanisms of Action
Set type: drug perturbation
Association: gene-small molecule associations by differential expression of gene following small molecule perturbation
Measurement: protein expression by mass spectrometry

High expression (100):
SNTB1, SEMA6B, CELSR3, ZNF12, SLC6A17, HERC3, VRK1, CCDC14, RASAL1, WDR90, F3, GGACT, TSLIG1, KIAA1210, PRRX2, GPN3, ARHGEF17, ENC1, ODC1, SLC29A1, TXNL4B, XTBD1, PUS10, LMLN, UVRAG,
COX18, BNIP2, SOX4, PTCD2, ENOX1, TENT2, DYM, SYTL3, SMAD1, SRD5A3, CRIM1, HPS1, IFITM3, ZKSCAN2, MGA, ZNF551, PTTG1IP, MSX2, DMTF1, YAF2, TAF2, MYH16, CTNNAL1, FOXM1, PTP4A2,
TOR1AIP2, DDX39A, PITPNC1, ZWILCH, TLE1, ZNF777, SCARA3, MT-CO2, HNRNPR, KLK6, DYNLL2, HSPBP1, SPOP, CPA4, SEC22A, FOXO1, ZNF652, BET1, AMMECR1L, PAK5, KCTD1, ZNF324, C1QTNF3, SHCBP1, TUB,
TCEA2, TMEM186, ZNF566, HOXB7, VSIR, MAGEA2, COPZ1, METTL6, CENPH, FLNB, UBE2S, RAD51B, ZIC5, TMEM131L, SLC35F2, C3orf38, NAA80, NEDD4, POLR2L, MCM8, MPDU1, SH2D5, SBNO2, F2R, CASP2

Low expression (100):
MYH4, PIP, MEX3A, LYPD3, NGFR, SESN1, ZNF587, PIK3CD, EIF3C, ZFP62, SEMG1, BDH2, OASL, BCL6, SYNPO, TMSB10, MSRB2, KLHDC8B, ZNF236, MISP3, COL2A1, TACSTD2, CDC42SE2, FRS2, KANK3,
TMEM184B, SEPTIN5, ACTBL2, WSB1, FTL, SPHK2, TMOD2, TIMM10, DBNL, PER1, MREG, NUCKS1, AZGP1, NFE2L1, LRRCC1, PFDN1, GGT7, MAP2, ZNF624, BCKDK, MADD, SIGIRR, PHF1, CD40, HBA1,
ZNF57, NOS1, RNASET2, KCTD12, ZNF525, CALU, PEA15, CDKN1A, APOE, MKNK2, L1CAM, TFDP2, CTSL, CYP4F11, FN1, MYZAP, GRAMD2B, FAM174A, CCSAP, SULF2, PSAP, NDRG1, ATL1, BAHCC1, ZYX,
NFE2L2, RUSC2, ZBTB3, TSC22D4, PPP1R3D, COPRS, ADIRF, TNNI3, ENY2, LRRC49, JAG1, TBC1D25, KDM6B, NSFL1C, APOLTP, PXN, GCC1, C2CD4C, NFXL1, ZFYVE1, MCTP2, ZNF654, ZNF503, BLOC1S3, AP1S2

Gene list: Bergenin
Link: https://pubchem.ncbi.nlm.nih.gov/compound/66065
